CPC004 MCF7 6H-epicatechin monogallate-10.0
Homo sapiens, Enrichr library LINCS L1000 Chem Pert

Set type: genes differentially expressed after treatment with a drug or compound
Resource: https://clue.io/

Up-regulated or higher (29):
- AASS (aminoadipate-semialdehyde synthase)
- BICD2 (BICD cargo adaptor 2)
- CACYBP (calcyclin binding protein)
- CAD (carbamoyl-phosphate synthetase 2, aspartate transcarbamylase, and dihydroorotase)
- CALU (calumenin)
- CCDC30 (coiled-coil domain containing 30)
- CDC27 (cell division cycle 27)
- CDC42EP1 (CDC42 effector protein 1)
- DEFB1 (defensin beta 1)
- DTNA (dystrobrevin alpha)
- FSD1 (fibronectin type III and SPRY domain containing 1)
- HAVCR1 (hepatitis A virus cellular receptor 1)
- HUS1 (HUS1 checkpoint clamp component)
- IL17RB (interleukin 17 receptor B)
- IL6ST (interleukin 6 cytokine family signal transducer)
- IQGAP1 (IQ motif containing GTPase activating protein 1)
- KCND3 (potassium voltage-gated channel subfamily D member 3)
- LGR4 (leucine rich repeat containing G protein-coupled receptor 4)
- MAGOHB (mago homolog B, exon junction complex subunit)
- MVB12B (multivesicular body subunit 12B)
- PDE4DIP (phosphodiesterase 4D interacting protein)
- PPFIBP2 (PPFIB scaffold protein 2)
- PPIA (peptidylprolyl isomerase A)
- PRR16 (proline rich 16)
- PSMD10 (proteasome 26S subunit, non-ATPase 10)
- PTMA (prothymosin alpha)
- SIGLEC8 (sialic acid binding Ig like lectin 8)
- SPICE1 (spindle and centriole associated protein 1)
- SYNRG (synergin gamma)

Down-regulated or lower (16):
TIPARP COBLL1 ATXN7L1 TOR1A ATP6V0A2 TMEM230 CRHR2 DEPDC1 EDDM3B GOLGB1 QTGAL ATF5 KIF14 APEH PPP2R3C SLC2A6
